# CPC017 NPC 24H-purmorphamine-10.0

Organism: Homo sapiens
Source: Enrichr library LINCS L1000 Chem Pert
Set type: genes differentially expressed after treatment with a drug or compound
Resource: https://clue.io/

Up-regulated or higher (31):
EIF1AX, AASS, LLPH, FERMT2, MTMR7, LOC100508797, NUDT9, MLEC, ERAP1, MAP2K2, SNX13, CGGBP1, PRCP, BBIP1, ABCC5, CCDC59, COL4A3, TMEM258, DPM2, CHML, BCL2L10, GOLPH3, APOA1, C11orf71, CCNC,
CDC42EP4, CCND2, RMC1, CLCNKB, ARG1, GABBR2

Down-regulated or lower (52):
DPT, NOTCH1, BMP3, EDA2R, CLCN7, NAXD, AVEN, RPA1, DNAJC12, CYLD, COL2A1, CLEC1B, CAPN10, CHRDL1, CORO1A, ALDOA, RREB1, RFPL2, PLXNA1, HNRNPL, DNAJC9, RGS5, NQO1, LINC00574, CA12,
ARL2BP, RPL18, ALDH9A1, GNB5, ADAMTS2, SPP1, JMJD7, FICD, HMOX1, ANK2, NRIP3, ARHGAP28, SIKE1, CDC14B, ZYX, NQO2, CLPX, ANKRA2, DLEC1, MSH6, CLCA2, ZMYM2, EP400, BCLAF1, SSTR3,
MCTP1, DDR2
